Organism: Homo sapiens
Source: Harmonizome dataset Carcinogenome Chemical Perturbation Carcinogenicity Signatures
Set type: small molecule perturbation
Association: gene-small molecule perturbation associations by differential expression of gene following small molecule perturbation
Measurement: gene expression by L1000 assay

Increased expression (36):
- PNKP (polynucleotide kinase 3'-phosphatase)
- E2F2 (E2F transcription factor 2)
- MLLT11 (MLLT11 transcription factor 7 cofactor)
- NUDT9 (nudix hydrolase 9)
- PEX11A (peroxisomal biogenesis factor 11 alpha)
- CHMP6 (charged multivesicular body protein 6)
- UBQLN2 (ubiquilin 2)
- LYN (LYN proto-oncogene, Src family tyrosine kinase)
- SMIM40 (small integral membrane protein 40)
- CBR3 (carbonyl reductase 3)
- HOXA10 (homeobox A10)
- SLC5A6 (solute carrier family 5 member 6)
- SIRT3 (sirtuin 3)
- CGRRF1 (cell growth regulator with ring finger domain 1)
- PTOV1 (PTOV1 extended AT-hook containing adaptor protein)
- SATB1 (SATB homeobox 1)
- IKBKE (inhibitor of nuclear factor kappa B kinase subunit epsilon)
- EVL (Enah/Vasp-like)
- RBBP9 (RB binding protein 9, serine hydrolase)
- DEAF1 (DEAF1 transcription factor)
- CARMIL1 (capping protein regulator and myosin 1 linker 1)
- JADE2 (jade family PHD finger 2)
- TTLL1 (TTL family tubulin polyglutamylase complex subunit L1)
- PMM2 (phosphomannomutase 2)
- CCNA1 (cyclin A1)
- EHMT1 (euchromatic histone lysine methyltransferase 1)
- PCNA (proliferating cell nuclear antigen)
- CENPU (centromere protein U)
- MOCS3 (molybdenum cofactor synthesis 3)
- AGGF1 (angiogenic factor with G-patch and FHA domains 1)
- MRPL23 (mitochondrial ribosomal protein L23)
- CTSB (cathepsin B)
- SLC29A2 (solute carrier family 29 member 2)
- DHTKD1 (dehydrogenase E1 and transketolase domain containing 1)
- DNAAF2 (dynein axonemal assembly factor 2)
- MPV17L-BMERB1 (MPV17L-BMERB1 readthrough)

Decreased expression (21):
- TARBP1 (tRNA guanosine 2 -O-methyltransferase TARBP1)
- CASP7 (caspase 7)
- DNAJA3 (DnaJ heat shock protein family (Hsp40) member A3)
- GOLT1B (golgi transport 1B)
- ZNF586 (zinc finger protein 586)
- ZDHHC6 (zDHHC palmitoyltransferase 6)
- IARS2 (isoleucyl-tRNA synthetase 2, mitochondrial)
- KDM3A (lysine demethylase 3A)
- CDC20 (cell division cycle 20)
- VDAC1 (voltage dependent anion channel 1)
- FNBP4 (formin binding protein 4)
- FGFR4 (fibroblast growth factor receptor 4)
- SLC7A5 (solute carrier family 7 member 5)
- PCDH17 (protocadherin 17)
- CTNND1 (catenin delta 1)
- MXI1 (MAX interactor 1, dimerization protein)
- KCNN3 (potassium calcium-activated channel subfamily N member 3)
- ATP6V1D (ATPase H+ transporting V1 subunit D)
- SAP25 (Sin3A associated protein 25)
- TDO2 (tryptophan 2,3-dioxygenase)
- MGRN1 (mahogunin ring finger 1)

Gene set: CRCGN012_HEPG2_24H:L10
tryptophan 5.0 um perturbation at 24 h in HEPG2 (Carcinogenome)
